Set: Up-regulated Genes In HD NPCs Vs Control NPCs GSE95343
Species: Mus musculus
Database: Enrichr library HDSigDB Mouse 2021
Study: GSE95343
Set type: gene signatures collected for Huntington's disease research
Resource: https://www.hdinhd.org/

Genes (1425):
A4galt Aadacl4fm1 Abca6 Abcf2 Abhd12b Abl1 Abra Abraxas1 Aco1 Acot11 Acsf2 Acsm3 Acta1 Actc1 Actn2 Actn3 Adam19 Adamts12 Adamts14 Adamts17 Adamts5 Adamts9 Adcy3 Adcy9 Adgra2
Adgre5 Adgrf5 Adpgk Adprhl1 Adprm Adra2b Adsl Afap1l1 Afap1l2 Agbl1 Agtr2 Agxt Ahnak Ahr Ajuba Ak1 Akt1s1 Akt2 Aldh1a2 Aldh1a3 Aldh1b1 Alg12 Allc Alx4 Amdhd2
Ampd1 Angel1 Angptl2 Ankrd1 Ankrd2 Ankrd29 Ano6 Anpep Antxr1 Antxr2 Anxa11 Anxa6 Aopep Ap3b1 Ap5s1 Apex2 Aplnr Apod Aqp1 Ar Araf Arhgap10 Arhgap17 Arhgap28 Arhgap29
Arhgap31 Arhgap42 Arhgap6 Arhgef40 Arl1 Armcx3 Armcx6 Arpp21 Arsb Asap3 Asb11 Asb12 Asb15 Asb18 Asb4 Asb5 Atf1 Atf5 Atf7 Atg9a Atg9b Atp11b Atp2a1 Atp5pb Aven
Avpi1 Axl B3galnt2 B3gnt5 B4galt1 Babam2 Baiap2l1 Bak1 Barx1 Barx2 Bbs12 Bcl2l12 Bcl3 Bdkrb2 Best3 Bet1l Bicc1 Bin1 Blcap Blmh Bmi1 Bmp1 Bmp3 Bmpr1a Bms1
Bmx Bmyc Bnc1 Bnc2 Bnip2 Bphl Bpi Bpifb4 Bpnt2 Btbd19 Btc Btf3 C1qtnf6 Cables1 Cacna1s Cacna2d4 Cacng1 Calcoco2 Calcrl Calu Camp Cand2 Cap2 Capn6 Capns1
Capza1 Carmn Carns1 Casp1 Casp6 Casp7 Casp9 Casq2 Cass4 Cast Casz1 Cat Cav3 Cavin1 Cavin4 Cbfb Cbln3 Cbln4 Cc2d2b Ccdc102a Ccdc134 Ccdc141 Ccdc3 Ccdc54 Ccdc60
Ccdc69 Ccdc8 Ccdc86 Ccdc97 Ccer2 Ccl11 Ccl26 Ccn5 Ccnd3 Ccng1 Ccng2 Ccr3 Cct3 Cct5 Cd109 Cd160 Cd164 Cd248 Cd34 Cd63 Cdc27 Cdca4 Cdh11 Cdh15 Cdk4
Cdk5rap2 Cdkn1c Cdr1 Ceacam2 Cebpa Cela2a Cercam Cfap126 Cfhr4 Ch25h Chmp1b Chmp3 Chodl Chpf2 Chrac1 Chrd Chrna1 Chrnb1 Chrnd Chrng Chsy1 Cidea Cimip2b Ckap4 Ckm
Ckmt2 Clcn5 Clec1a Clec3b Clic4 Clint1 Clock Clptm1l Cmtm7 Cmtr2 Cmya5 Cnih4 Cnot11 Cntln Cog2 Col14a1 Col15a1 Col16a1 Col1a2 Col24a1 Col25a1 Col26a1 Col3a1 Col4a2 Col5a1
Col5a2 Col6a1 Col6a2 Col6a5 Col6a6 Colgalt1 Comp Cpsf3 Cpt1a Cpz Crabp2 Creb3l1 Creb3l2 Creg1 Crispld2 Crlf1 Crnkl1 Crtap Cstf1 Ctdsp2 Ctdspl Ctsk Ctss Cul4a Cuzd1
Cx3cr1 Cxcl11 Cxcl12 Cxcl5 Cxcr6 Cyb561a3 Cyb5r1 Cybrd1 Cyp1b1 Dab2 Dap3 Dapp1 Dcaf6 Dcn Ddr2 Ddx10 Ddx21 Ddx28 Ddx46 Ddx50 Ddx52 Decr1 Des Desi2 Dgat2l6
Dhrs7c Dhx29 Dhx37 Diaph1 Dipk2a Dkk2 Dlc1 Dlx3 Dmpk Dnajc13 Dnajc2 Dnajc30 Dnase1l1 Dnmbp Dock1 Dock11 Dok2 Dok7 Dph5 Dpm1 Dpy19l4 Dpyd Dscc1 Dse Dtx3l
Dubr Dusp1 Dusp13 Dym Dyrk1b Dysf E2f8 Ecel1 Echdc1 Echs1 Eci1 Ecm2 Ecpas Eda Edar Edn3 Ednra Eef1a1 Eef1b2 Eef1d Eef1g Eef2 Efr3a Egr1 Egr2
Egr3 Ehbp1l1 Ehd2 Ehd4 Ehmt1 Ei24 Eif2a Eif2s2 Eif3a Eif3e Eif3k Eif3l Eif4b Elf1 Elk1 Elk4 Eln Elovl1 Emilin2 Emilin3 Eml4 Emp1 Emp2 Eng Eno3
Enpp1 Enpp2 Enpp6 Eogt Epb41l2 Epha3 Ephb3 Ephb4 Erbb2 Erbb3 Ergic1 Ermap Esrra Etf1 Ets1 Evc Evx2 Exoc3l4 Eya1 Eya2 F2rl2 Fabp3 Fam114a1 Fam114a2 Fam117a
Fam174a Fam174b Fam20a Fam234a Fam78a Fam98a Farp2 Fate1 Fbl Fblim1 Fbln1 Fbln2 Fbn1 Fbn2 Fbp2 Fbxl12 Fbxl22 Fbxo10 Fbxo40 Fbxo9 Fbxw4 Fendrr Fgf16 Fgf18 Fgf4
Fgf6 Fgf7 Fgfbp1 Fgfr1 Fgfr4 Fgl2 Fitm1 Fkbp10 Fkbp14 Fkbp1a Fkbp7 Flacc1 Flii Flnc Flrt2 Flvcr2 Fmnl1 Fn1 Fndc1 Fndc3b Fndc5 Fosl2 Foxd4 Foxo4 Frmd3
Frmd6 Frmpd1 Frrs1 Frzb Fshr Fst Fstl1 Fxyd1 Fzd4 G3bp1 Gadl1 Galns Ganab Gar1 Gas1 Gas5 Gbp5 Gclm Gcsam Gde1 Ggcx Ggt5 Gja5 Gjd2 Gjd4
Gli1 Glis1 Glmn Glrx2 Glrx5 Gmppa Gns Gon7 Gorab Gpatch4 Gpd1l Gper1 Gpn3 Gpnmb Gpr141 Gpr142 Gpr174 Gpr4 Gpx8 Grap2 Grem2 Grn Grpel1 Grwd1 Gsdmc4
Gtf2h1 Gtpbp4 Gtpbp8 Gucd1 Gxylt2 Gys1 H2bc12 H2bc14 H2bc15 H2bc18 H2bc21 H2bc6 H3c2 H6pd Hadha Hapln3 Has2 Hat1 Hbp1 Hccs Hdac4 Hdgf Hdlbp Heatr1 Hemk2
Herpud1 Hey2 Hhatl Hibadh Hif1an Hipk3 Hipk4 Hlx Hmcn1 Hnrnpm Homer3 Hoxa11 Hoxa13 Hoxb13 Hoxd13 Hpd Hrc Hsd11b1 Hsd17b10 Hsd17b11 Hsd3b7 Hspa12b Hspa2 Hspb2 Hspb3
Hspb7 Hspd1 Hspg2 Htr1a Iars2 Icmt Id3 Ifngr1 Ifrd2 Igdcc4 Igf2r Il15 Il17b Il20ra Il20rb Il21r Il2rg Il31ra Ilrun Impdh2 Inhbe Inka2 Inpp4b Inppl1 Ints10
Ip6k3 Ipo4 Ipo5 Ipo8 Irx6 Iscu Islr Isy1 Itga4 Itga5 Itga8 Itgb1 Itgb1bp2 Itgb3 Itgb3bp Itgb6 Itih5 Itpa Itpr1 Itpripl2 Jagn1 Jam3 Jdp2 Jmjd4 Jph1
Jph2 Jsrp1 Kank2 Kank4 Katna1 Kazald1 Kcnip3 Kcnk15 Kcnq1 Kcnq1ot1 Kcns3 Kcnu1 Kctd12 Kdelr1 Kdelr2 Kif16b Kif1c Kif24 Kif26b Klf2 Klf4 Klhl13 Klhl21 Klhl30 Klhl31
Klhl33 Klhl38 Klhl41 Krcc1 Krt80 Krt81 Krt83 Krt86 L1td1 Lamb1 Lamb2 Laptm4a Larp4 Lats2 Ldlrap1 Leprot Lgals1 Lgmn Lgr5 Lhfpl2 Lhx8 Lima1 Lipa Litaf Lman2
Lman2l Lmod2 Loxl1 Lpar1 Lpp Lrch1 Lrrc14b Lrrc17 Lrrc2 Lrrc30 Lrrc37 Lrrc39 Lrrc74b Lrrfip1 Lrrk1 Lrrn1 Lrrn4cl Lrtm1 Lsp1 Ltbp1 Ltv1 Lum Ly86 Lyar Lyg2
M6pr Maged2 Magt1 Malat1 Mamstr Man2a1 Man2b1 Manf Map1a Map2k3 Map3k20 Mapk14 Marveld1 Mat2a Mavs Mb Mbnl1 Mbnl2 Mbtps1 Mcc Mcemp1 Mcm3 Mcm4 Mcoln3 Mcu
Med12 Med20 Mef2a Mef2c Mef2d Meox2 Mest Metap1d Metap2 Mettl1 Mettl25 Mfap2 Mfap4 Mfsd12 Mgp Micu2 Mideas Milr1 Mir22hg Mknk2 Mmachc Mme Mmp14 Mmp19 Mmp2
Mmp21 Mnat1 Mob1a Mobp Mocos Mocs1 Mpg Mpv17l2 Mrap2 Mreg Mrln Mroh9 Mrpl1 Mrpl15 Mrpl19 Mrpl37 Mrpl45 Mrps10 Mrps15 Mrrf Msc Msrb1 Msx1 mt-Atp8 mt-Co2
mt-Co3 mt-Cytb mt-Nd2 Mtap Mthfd1 Mthfd1l Mthfd2 Mul1 Musk Mvp Myadm Mybpc2 Mybphl Mycbp Myf5 Myf6 Myh1 Myh13 Myh3 Myh7 Myl12b Myl4 Mylk2 Mylk4 Mymx
Myo10 Myo18b Myo1c Myod1 Myof Myog Myom1 Myom2 Myom3 Myoz1 Myoz2 Mypn Myrfl Naa50 Naaladl2 Naca Nacc2 Nap1l1 Ncbp1 Ncln Ncoa1 Ncoa7 Ndufb5 Neb Necab3
Nek7 Nek9 Neu4 Neurl2 Nfatc1 Nfatc3 Nfatc4 Nfe2l1 Nfkb1 Nhej1 Nip7 Nme2 Nmnat1 Nmrk2 Nnmt Nob1 Nod2 Nol6 Nop14 Nop16 Notum Npc1 Nphp3 Npm1 Npm3
Nptx2 Npy6r Nqo1 Nr3c2 Nrap Nrip2 Nrk Nt5e Ntan1 Ntng1 Nucleolin Numbl Nup98 Nxf3 Nxpe4 Nynrin Ogdh Ogfod1 Ogfod3 Olfm2 Olfml1 Olfml2a Olfml2b Olfml3 Omd
Osr2 Ostc Oxa1l Oxtr P3h1 P3h2 P4ha2 P4hb Pabpc1 Pabpc4 Pacsin3 Padi2 Pafah2 Palld Palmd Pank2 Pappa2 Papss1 Parm1 Parp4 Parp9 Parva Pcdh18 Pcdhb1 Pcdhga3
Pcid2 Pcmtd1 Pcolce Pcsk1 Pcyt1a Pde3a Pde4d Pde7b Pdgfd Pdgfrb Pdhb Pdk4 Pecam1 Penk Pepf Pfkm Pfn1 Pgam2 Pgd Pgm5 Phb2 Phyhd1 Pi4kb Pigk Pign
Pigp Pigt Pigw Pik3c2g Pitx2 Pitx3 Pkhd1 Pla2g4a Pla2g4e Plcd4 Pld1 Pld3 Plec Plekhg3 Plekho2 Plekhs1 Plpp3 Plxdc2 Pmaip1 Pmepa1 Pmp22 Pnldc1 Pno1 Poglut2 Poglut3
Pola2 Polr1a Polr1f Polr2l Polr3b Polr3c Popdc1 Popdc3 Pou5f1 Ppara Ppfibp1 Ppif Ppm1f Ppp1ca Ppp1r27 Ppp1r3a Ppp4r2 Pprc1 Pradc1 Prdm9 Prdx6 Primpol Prkaca Prkag3 Prkg1
Prlhr Prmt6 Prnd Prok1 Prr16 Prr33 Prrc1 Prrx1 Psen2 Pskh1 Psmb5 Psmc3 Psmd5 Psme1 Psmg1 Ptger4 Ptges3l Ptgs1 Ptgs2 Pthlh Pum3 Pxdn Pxn Pycr1 Pygm
Qprt Rabggtb Rabl6 Rack1 Rag1 Ralbp1 Ranbp10 Ranbp2 Rara Rassf3 Rbck1 Rbm24 Rbms3 Rcc1 Rcn1 Rdh5 Reck Recql Rell1 Rerg Rest Rflnb Rgr Rgs2 Rgs5
Rhoa Rhog Ric1 Riox2 Rn7sk Rnase4 Rnf121 Rnf125 Rnf149 Rnf224 Rnf24 Rnh1 Ror2 Ros1 Rpf2 Rpl10-ps3 Rpl10a Rpl12 Rpl13 Rpl13a Rpl17 Rpl18a Rpl22 Rpl22l1 Rpl23a
Rpl26 Rpl27 Rpl27a Rpl28 Rpl3 Rpl30 Rpl32 Rpl39 Rpl4 Rpl5 Rpl6 Rpl7 Rpl7a Rpl8 Rplp0 Rplp1rt Rplp2-ps1 Rpn1 Rpph1 Rps10 Rps12 Rps13 Rps15a Rps16 Rps17
Rps18 Rps2 Rps20 Rps21 Rps23 Rps25 Rps27 Rps27a Rps29 Rps3 Rps5 Rps6 Rps7 Rps8 Rpsa Rras Rreb1 Rrs1 Rsl1d1 Rtkn2 Rtraf Runx1 Rwdd2b Rxrg Ryk
Ryr1 Ryr2 Ryr3 S100a4 S100a5 S1pr2 S1pr3 Samd11 Samhd1 Scamp2 Scarf2 Scly Scn1b Scpep1 Sdcbp Sdhb Sdhd Sec11a Sec23a Sec24d Selenbp1 Sell Septin10 Septin9 Serf2
Serpinf1 Serpinh1 Sertad1 Sertad2 Sertad3 Sertm1 Setd7 Sft2d2 Sgca Sh3d19 Shc1 Shd Shkbp1 Shmt2 Shq1 Shroom4 Sir2l1 Six1 Six2 Six4 Six5 Ski Skp2 Slc14a1 Slc15a2
Slc16a4 Slc16a9 Slc17a5 Slc20a2 Slc22a2 Slc25a13 Slc25a24 Slc25a3 Slc25a39 Slc25a5 Slc29a1 Slc2a10 Slc2a12 Slc30a6 Slc31a2 Slc35a4 Slc35g3 Slc36a1 Slc38a12 Slc40a1 Slc44a1 Slc44a2 Slc45a4 Slc46a3 Slc4a2
Slc51b Slc6a13 Slc6a19 Slc6a2 Slc6a3 Slc7a2 Slco4c1 Slf1 Slf2 Slfn5 Slit3 Smarcal1 Smc5 Smc6 Smo Smoc2 Smpdl3a Smpx Smtnl2 Smyd1 Snai1 Snai2 Snap23 Snd1 Snhg16
Snhg5 Sntb1 Sntb2 Snx18 Snx21 Snx33 Snx7 Snx9 Sostdc1 Sox30 Spag6l Sparc Spg21 Sppl2a Sptb Sptlc1 Srbd1 Srf Srgn Srl Srp19 Srp68 Srpk3 Srsf2 Srsf6
Ssc5d Sspn Ssr1 Ssr2 Ssr3 St6galnac4 Stac3 Stard13 Stat3 Stk32b Stk38 Stk38l Stoml3 Strn3 Stt3a Stx11 Sufu Sult1a1 Sumf2 Surf4 Susd6 Sync Syne3 Syngr2 Synj2
Synj2bp Synpo2l Sypl2 Sytl3 Szrd1 Tacc1 Tacc2 Taf1d Taf7l2 Tamalin Tas1r1 Tasor2 Tatdn1 Tbc1d2b Tbcel Tbk1 Tbx1 Tbx15 Tbx18 Tbx21 Tcea3 Tcf12 Tcf3 Tcf4 Tcf7l1
Tcf7l2 Tchh Tcta Tead2 Tead3 Tead4 Tefm Tek Tekt5 Tespa1 Tex10 Tex261 Tex36 Tfb2m Tfg Tgfb3 Tgfbr2 Tgfbr3 Thbd Thbs1 Thbs3 Themis2 Thg1l Thoc5 Thy1
Timm22 Timm23 Tjap1 Tlcd1 Tlcd4 Tln1 Tm6sf1 Tm9sf1 Tmed2 Tmem109 Tmem117 Tmem119 Tmem161a Tmem184b Tmem185b Tmem204 Tmem214 Tmem223 Tmem233 Tmem243 Tmem35b Tmem38a Tmem38b Tmem39a Tmem41a
Tmem64 Tmem86a Tmod4 Tmprss15 Tnfaip6 Tnfsf13b Tnfsf4 Tnip2 Tnnc1 Tnni1 Tnnt1 Tnnt2 Tnr Tns1 Tor1aip1 Tor3a Tpcn2 Tpm1 Tpm2 Tpp2 Tppp3 Tpt1 Trabd2b Trak2 Tram1
Trappc3l Trdn Trex2 Trib3 Tril Trim38 Trim54 Trim55 Trim62 Trim63 Trnt1 Trpa1 Trpc5os Trpc6 Trpm7 Trps1 Trpv4 Tshz3 Tsku Tslp Tsnax Tspan9 Ttc27 Ttn Ttyh2
Tuba4a Tubb6 Tvp23b Twf2 Twist2 Twsg1 Txlnb Txndc11 Txndc5 Txndc9 Txnrd3 Tyw1 Uba52 Ubac2 Ube2e3 Ube2q2 Ube3c Ubl7 Uchl3 Uggt2 Ugp2 Ugt3a2 Uhmk1 Uso1 Usp18
Usp25 Usp32 Utp11 Utp14a Utp20 Uts2b Uts2r Vamp7 Vasn Vasp Vcan Vcf1 Vcl Vdr Vgll2 Vgll3 Wars2 Wasf2 Wdr4 Wdr43 Wdr46 Wdr77 Wipf1 Wipi1 Wnt2
Wnt5a Wnt5b Wnt6 Wrn Xbp1 Xcr1 Xirp1 Xirp2 Xpnpep2 Xrra1 Yap1 Yars2 Ybx3 Yme1l1 Zbtb2 Zbtb8os Zcchc24 Zdhhc16 Zdhhc5 Zdhhc7 Zmpste24 Zranb3 Zrsr2-ps1 Zscan5b Zw10
